# CB-15-RU50_0.1uM

Organism: Homo sapiens
Source: Harmonizome dataset NIBR DRUG-seq U2OS MoA Box Gene Expression Profiles
Set type: drug perturbation
Association: gene-drug perturbation associations by differential expression of gene following drug perturbation
Measurement: gene expression by RNA-seq

Dose=0.1uM, 2-[4-(2-{[5-(4-Chlorophenyl)-2-furoyl]amino}ethyl)phenoxy]-2-methylpropanoic acid (Novartis, 1208294)

Increased expression (6):
RPS15, RPS9, NCAPD2, SMPD3, RHOG, COX8A

Decreased expression (21):
- SERGEF (secretion regulating guanine nucleotide exchange factor)
- DAND5 (DAN domain BMP antagonist family member 5)
- CCNO (cyclin O)
- POMT2 (protein O-mannosyltransferase 2)
- INTS10 (integrator complex subunit 10)
- LOXL2 (lysyl oxidase like 2)
- MARK3 (microtubule affinity regulating kinase 3)
- AHCY (adenosylhomocysteinase)
- CLCC1 (chloride channel CLIC like 1)
- TENT5B (terminal nucleotidyltransferase 5B)
- UBE2Z (ubiquitin conjugating enzyme E2 Z)
- PLPBP (pyridoxal phosphate binding protein)
- ZNF672 (zinc finger protein 672)
- HEXD (hexosaminidase D)
- TFG (trafficking from ER to golgi regulator)
- GIGYF1 (GRB10 interacting GYF protein 1)
- DCTN5 (dynactin subunit 5)
- CENPL (centromere protein L)
- TICAM1 (TIR domain containing adaptor molecule 1)
- CPTP (ceramide-1-phosphate transfer protein)
- PRIM2 (DNA primase subunit 2)

Link: https://pubchem.ncbi.nlm.nih.gov/compound/1208294
